Gene list: CPD001 MCF7 6H-benoxinate hydrochloride-10.0
Species: Homo sapiens
Database: Enrichr library LINCS L1000 Chem Pert
Set type: genes differentially expressed after treatment with a drug or compound
Resource: https://clue.io/

Up-regulated or higher (27):
ABCA5 ABCA6 ABHD2 ACOX1 AKR1C1 ARHGEF16 ASMT BID CALM1 CCDC33 CCDC40 CCL5 CD164 CEP135 CEP83 DCP1A DCPS DHRS2 DNAL4 DPYD EHMT1 ERLIN1 FBXO38 FKBP1A GPD2
HHEX TIMCC

Down-regulated or lower (28):
ABCC5, ADCYAP1, ALDH9A1, ALDOA, APOBEC3A, AQP7, CDC42EP4, CEP76, CHP2, CLEC1B, COMMD8, CPD, CYP1A2, DPM2, EPS15, HUS1, ITGA2B, JPT2, LPAR2, MBNL1, MLEC, MVB12B, MYO1F, SERPINE1, STK38,
TJAP1, YRDC, ZNF148
